CRCGN017_MCF10A.WT.HP_24H:O02
Homo sapiens, Harmonizome dataset Carcinogenome Chemical Perturbation Carcinogenicity Signatures

UnTrt perturbation at 24 h in MCF10A.WT.HP (Carcinogenome)

Set type: small molecule perturbation
Association: gene-small molecule perturbation associations by differential expression of gene following small molecule perturbation
Measurement: gene expression by L1000 assay

Increased expression (242):
CCP110, MAMLD1, ADO, WFS1, ITFG1, COMP, COL11A1, USP7, EMSY, CBR4, ZNF45, ABHD18, TASL, DNAJB14, DACT1, TAF2, RSF1, TRDMT1, KATNBL1, OLR1, ZNF112, ACAA1, ZKSCAN7, ECM2, NOD2,
TRMT1L, BRINP3, ZNF180, GPATCH8, TRAPPC11, RASL11B, ZNF518A, DHRS2, ZNF227, ZNF696, IGHMBP2, PPIP5K2, ZNF623, CCDC69, MICB, LY6H, KCND2, CCNA1, ZNF34, CSTF2T, RECK, ZNF224, ALG8, ZNF365, ZNF322,
HSD17B6, CSAD, MPPED2, DEPDC5, CDH11, HEY2, DNA2, IFT81, PLA2G15, METTL2A, GOLGA8N, FMO3, ZNF223, KANSL1L, CAMK1D, DUSP11, PAFAH2, STK38L, RECQL, FRMD4A, RBM41, EXO5, CACNA2D3, SAXO6, KLHL3,
ZFPM2, NRBF2, MAST3, E2F1, DBF4B, CENPQ, GPR65, ZSCAN26, CPLANE1, ALPK1, UVRAG, WNT2, POLD3, CLNS1A, FXYD7, GCA, SERPINI2, ZNF135, CEP135, BBS7, MYBL1, DSCC1, PCDHGA5, ADGRB2, NME5,
DZANK1, ZKSCAN4, KLHL2, ABI3BP, HLF, ZNF184, SLC27A3, RIT2, TMA16, MARK3, JRKL, FBXL2, TRAPPC13, AGL, CCZ1B, RNF38, ZNF280D, OLIG2, CFAP20, GLRB, TMEM35A, TM6SF1, NDUFAF7, GFRA3, CPEB3,
LEMD3, GPRASP1, THAP12, CUL3, QRSL1, QTRT2, TTC33, GPM6B, TRAPPC6A, ZMYM1, CRYM, SCRN3, EGFL6, NTF3, ISOC1, ZBTB3, ECEL1, ZNF551, ACADL, MAPK10, BET1, ZNF232, ZNF362, ITGAX, ZNF257,
KDM8, TAF11, P2RX1, POLK, ZNF350, ATRNL1, ZW10, CEP41, CSPP1, ADPGK, SLC24A3, SULT4A1, GHR, MBTD1, CD180, RBBP5, ZNF667, CCN5, FGD2, CPNE6, AAMDC, OPCML, CXCR4, FMR1, FAM131B,
VTCN1, RHEB, NGRN, PCDHGA8, EHD4, SMIM41, IL12RB2, TLR1, KCNS3, DOC2A, MAPKBP1, KRIT1, PLPBP, DOCK3, ATF7IP2, SMPDL3B, ASTN1, GOT2, S1PR2, PCNP, ZNF107, RAG2, RCBTB2, DNMT3A, FAM149A,
STAU2, PBX3, NKIRAS2, BMP4, ZNF75D, FOXL2, CNKSR2, NIPSNAP3B, TCEAL1, AASS, CA10, RPGRIP1L, PSME3IP1, GOLGA6L9, NME6, ZNF813, CYP39A1, CDADC1, HBB, PLGLB2, AGK, RPA4, TRIM6-TRIM34, ANKRD37, SFTPD,
OVGP1, SPATA7, PTGDR, CCNH, DCHS2, ADH5, HSD11B1, ACSM3, GDAP2, RYR2, SLC6A1, TMPRSS3, ZNF606, ALMS1, FPGT, ZNF701, C5

Decreased expression (90):
- BAG3 (BAG cochaperone 3)
- TIMM9 (translocase of inner mitochondrial membrane 9)
- CCNB2 (cyclin B2)
- CCNB1 (cyclin B1)
- TSPAN4 (tetraspanin 4)
- CCDC86 (coiled-coil domain containing 86)
- HSPD1 (heat shock protein family D (Hsp60) member 1)
- LAP3 (leucine aminopeptidase 3)
- AKT1 (AKT serine/threonine kinase 1)
- GDF15 (growth differentiation factor 15)
- ETFB (electron transfer flavoprotein subunit beta)
- TM9SF3 (transmembrane 9 superfamily member 3)
- SNX7 (sorting nexin 7)
- STXBP2 (syntaxin binding protein 2)
- CARMIL1 (capping protein regulator and myosin 1 linker 1)
- MT2A (metallothionein 2A)
- PFN1 (profilin 1)
- G3BP1 (G3BP stress granule assembly factor 1)
- SEC61A1 (SEC61 translocon subunit alpha 1)
- CDC20 (cell division cycle 20)
- C1QA (complement C1q A chain)
- CCT5 (chaperonin containing TCP1 subunit 5)
- CREG1 (cellular repressor of E1A stimulated genes 1)
- LOC112694756 (uncharaterized LOC112694756)
- ANO10 (anoctamin 10)
- ABCF3 (ATP binding cassette subfamily F member 3)
- PRB4 (proline rich protein BstNI subfamily 4)
- WASF3 (WASP family member 3)
- TBC1D16 (TBC1 domain family member 16)
- PRKAA1 (protein kinase AMP-activated catalytic subunit alpha 1)
- RPS6KA1 (ribosomal protein S6 kinase A1)
- PIGP (phosphatidylinositol glycan anchor biosynthesis class P)
- DCBLD2 (discoidin, CUB and LCCL domain containing 2)
- FPGS (folylpolyglutamate synthase)
- C1QB (complement C1q B chain)
- PLOD3 (procollagen-lysine,2-oxoglutarate 5-dioxygenase 3)
- TMED3 (transmembrane p24 trafficking protein 3)
- SCAMP2 (secretory carrier membrane protein 2)
- TGFBR2 (transforming growth factor beta receptor 2)
- TPM4 (tropomyosin 4)
- TWF2 (twinfilin actin binding protein 2)
- ATOX1 (antioxidant 1 copper chaperone)
- YIF1A (Yip1 interacting factor homolog A, membrane trafficking protein)
- FOSL1 (FOS like 1, AP-1 transcription factor subunit)
- CGREF1 (cell growth regulator with EF-hand domain 1)
- CGGBP1 (CGG triplet repeat binding protein 1)
- CCT4 (chaperonin containing TCP1 subunit 4)
- ANGPTL4 (angiopoietin like 4)
- PRB3 (proline rich protein BstNI subfamily 3)
- SLC67A1 (solute carrier family 67 member 1)
- SCARB1 (scavenger receptor class B member 1)
- MUC7 (mucin 7, secreted)
- EIF4EBP3 (eukaryotic translation initiation factor 4E binding protein 3)
- VAMP5 (vesicle associated membrane protein 5)
- TPX2 (TPX2 microtubule nucleation factor)
- NECTIN4 (nectin cell adhesion molecule 4)
- FOXD1 (forkhead box D1)
- GID4 (GID complex subunit 4 homolog)
- CDKN3 (cyclin dependent kinase inhibitor 3)
- MRPS16 (mitochondrial ribosomal protein S16)
- PAFAH1B3 (platelet activating factor acetylhydrolase 1b catalytic subunit 3)
- LOX (lysyl oxidase)
- TRPM4 (transient receptor potential cation channel subfamily M member 4)
- SMARCB1 (SWI/SNF related BAF chromatin remodeling complex subunit B1)
- UQCR10 (ubiquinol-cytochrome c reductase, complex III subunit X)
- GNAI2 (G protein subunit alpha i2)
- AIM2 (absent in melanoma 2)
- CARM1 (coactivator associated arginine methyltransferase 1)
- PLA2G2A (phospholipase A2 group IIA)
- AMDHD2 (amidohydrolase domain containing 2)
- ZNF706 (zinc finger protein 706)
- RLIM (ring finger protein, LIM domain interacting)
- POLD4 (DNA polymerase delta 4, accessory subunit)
- SPAG7 (sperm associated antigen 7)
- PABPC3 (poly(A) binding protein cytoplasmic 3)
- TMEM214 (transmembrane protein 214)
- B4GALT2 (beta-1,4-galactosyltransferase 2)
- TLE3 (TLE family member 3, transcriptional corepressor)
- TACC3 (transforming acidic coiled-coil containing protein 3)
- PRH1 (proline rich protein HaeIII subfamily 1)
- MALT1 (MALT1 paracaspase)
- ANKRD2 (ankyrin repeat domain 2)
- VTA1 (vesicle trafficking 1)
- GPX3 (glutathione peroxidase 3)
- ERO1A (endoplasmic reticulum oxidoreductase 1 alpha)
- NRN1 (neuritin 1)
- KDELR1 (KDEL endoplasmic reticulum protein retention receptor 1)
- SERPINB6 (serpin family B member 6)
- ANP32B (acidic nuclear phosphoprotein 32 family member B)
- MGAT4B (alpha-1,3-mannosyl-glycoprotein 4-beta-N-acetylglucosaminyltransferase B)
